wortmannin-869
Homo sapiens, Enrichr library Old CMAP

Set type: genes differentially expressed after treatment with a drug or compound
Resource: http://www.broadinstitute.org/cmap/

Up-regulated or higher (100):
- ABCG1 (ATP binding cassette subfamily G member 1)
- AKR1C3 (aldo-keto reductase family 1 member C3)
- AMPD1 (adenosine monophosphate deaminase 1)
- ANK3 (ankyrin 3)
- ANKRA2 (ankyrin repeat family A member 2)
- ANXA1 (annexin A1)
- ATF3 (activating transcription factor 3)
- BAG1 (BAG cochaperone 1)
- BMERB1 (bMERB domain containing 1)
- BNIP3L (BCL2 interacting protein 3 like)
- BTG1 (BTG anti-proliferation factor 1)
- C1orf54 (chromosome 1 open reading frame 54)
- CALCOCO1 (calcium binding and coiled-coil domain 1)
- CALHM2 (calcium homeostasis modulator family member 2)
- CARF (calcium responsive transcription factor)
- CBLB (Cbl proto-oncogene B)
- CCDC170 (coiled-coil domain containing 170)
- CCDC28A (coiled-coil domain containing 28A)
- CCNG2 (cyclin G2)
- CD55 (CD55 molecule (Cromer blood group))
- CDKN2AIP (CDKN2A interacting protein)
- CEMIP (cell migration inducing hyaluronidase 1)
- CNTRL (centriolin)
- COQ8A (coenzyme Q8A)
- CROCCP2 (CROCC pseudogene 2)
- CYP1A1 (cytochrome P450 family 1 subfamily A member 1)
- DDIT3 (DNA damage inducible transcript 3)
- DEPTOR (DEP domain containing MTOR interacting protein)
- DNAJC12 (DnaJ heat shock protein family (Hsp40) member C12)
- DNMBP (dynamin binding protein)
- DSCAM (DS cell adhesion molecule)
- DUSP4 (dual specificity phosphatase 4)
- EGR1 (early growth response 1)
- ESR1 (estrogen receptor 1)
- FAM13B (family with sequence similarity 13 member B)
- FAM174B (family with sequence similarity 174 member B)
- FANCE (FA complementation group E)
- FEZ1 (fasciculation and elongation protein zeta 1)
- FOS (Fos proto-oncogene, AP-1 transcription factor subunit)
- GAB1 (GRB2 associated binding protein 1)
- GEM (GTP binding protein overexpressed in skeletal muscle)
- GID4 (GID complex subunit 4 homolog)
- GRB7 (growth factor receptor bound protein 7)
- HBP1 (HMG-box transcription factor 1)
- HDAC5 (histone deacetylase 5)
- HSD17B11 (hydroxysteroid 17-beta dehydrogenase 11)
- IFT74 (intraflagellar transport 74)
- INSR (insulin receptor)
- IRS2 (insulin receptor substrate 2)
- ITCH (itchy E3 ubiquitin protein ligase)
- KCTD7 (potassium channel tetramerization domain containing 7)
- KIF13B (kinesin family member 13B)
- KLF2 (KLF transcription factor 2)
- KLF9 (KLF transcription factor 9)
- KLHL24 (kelch like family member 24)
- LPP (LIM domain containing preferred translocation partner in lipoma)
- MAFF (MAF bZIP transcription factor F)
- MST1 (macrophage stimulating 1)
- MTAP (methylthioadenosine phosphorylase)
- MTMR11 (myotubularin related protein 11)
- MXI1 (MAX interactor 1, dimerization protein)
- N4BP2L1 (NEDD4 binding protein 2 like 1)
- N4BP3 (NEDD4 binding protein 3)
- NBR1 (NBR1 autophagy cargo receptor)
- NDRG1 (N-myc downstream regulated 1)
- NR4A2 (nuclear receptor subfamily 4 group A member 2)
- ORAI3 (ORAI calcium release-activated calcium modulator 3)
- PI4K2A (phosphatidylinositol 4-kinase type 2 alpha)
- PIK3IP1 (phosphoinositide-3-kinase interacting protein 1)
- PNRC1 (proline rich nuclear receptor coactivator 1)
- PPP1R15A (protein phosphatase 1 regulatory subunit 15A)
- PTBP2 (polypyrimidine tract binding protein 2)
- PTCH1 (patched 1)
- PTK6 (protein tyrosine kinase 6)
- RB1CC1 (RB1 inducible coiled-coil 1)
- RECQL5 (RecQ like helicase 5)
- RFTN1 (raftlin, lipid raft linker 1)
- RIGI (RNA sensor RIG-I)
- RPS6KA5 (ribosomal protein S6 kinase A5)
- RTN2 (reticulon 2)
- SAT1 (spermidine/spermine N1-acetyltransferase 1)
- SEC31A (SEC31 homolog A, COPII component)
- SFPQ (splicing factor proline and glutamine rich)
- SLC29A3 (solute carrier family 29 member 3)
- SLC7A11 (solute carrier family 7 member 11)
- SMG9 (SMG9 nonsense mediated mRNA decay factor)
- SMOX (spermine oxidase)
- SMPDL3A (sphingomyelin phosphodiesterase acid like 3A)
- SMPDL3B (sphingomyelin phosphodiesterase acid like 3B)
- SPSB3 (splA/ryanodine receptor domain and SOCS box containing 3)
- STON1 (stonin 1)
- STX1A (syntaxin 1A)
- TGFBI (transforming growth factor beta induced)
- TMPRSS4 (transmembrane serine protease 4)
- TSC22D3 (TSC22 domain family member 3)
- TXNIP (thioredoxin interacting protein)
- VAMP4 (vesicle associated membrane protein 4)
- YPEL5 (yippee like 5)
- ZNF165 (zinc finger protein 165)
- ZNF446 (zinc finger protein 446)

Down-regulated or lower (100):
AEN ALDH1B1 ASPHD1 CCDC85C CCNE2 CCZ1B CDC25A CHML CIDEC CLDN9 CTPS1 DBR1 DFFB DIP2A DOLK EHD3 EHHADH ELK4 ENDOD1 EXO5 FARSA FHOD1 FLJ10213 FOXRED2 FRS2
FXN GNAZ GNB1L GNL3LP1 GPATCH2L HLA-J HSPA1L HTR1E IKBKE INPP5A IRF2BP1 ITPKB KAT2A KCNF1 KIAA0894 LGALSL LHX6 LNPEP LOC100133109 LOC100288413 LOC100288941 MAP6D1 MATK MCM10 MMP9
MPP2 MRPS18C MSX1 MTA2 NACC2 NAG18 NALF2 NCAPD3 OTUB2 P2RY2 P2RY6 PCDHB13 PCOLCE2 PDP1 PHLDA2 PIM2 PKIA PLA2G3 PLEKHG6 POLR3G PP14571 PPP2R5B PRICKLE3 PUS7L RAB11FIP5
RAB23 RAPGEFL1 RNF2 RPS6KA4 SALL2 SDC3 SLC16A6 SLC46A3 SMCO4 SNHG3 SOX12 SREK1IP1 SULT2B1 SUV39H2 TFDP1 TMA16 TMEM168 TUBA3C UPP1 YRDC ZBTB39 ZCCHC24 ZNF552 ZNF778 ZNF8
